Gene list: DRB (dichlorobenzimidazole 1-β-D-ribofuranoside) Foresking Fibroblasts (HF1) 60min GSE55534
Species: Homo sapiens
Database: Enrichr library RNA-Seq Disease Gene and Drug Signatures from GEO
Study: GSE55534
Set type: genes differentially expressed between conditions of a GEO RNA-seq study
Resource: http://www.ncbi.nlm.nih.gov/geo/

Up-regulated or higher (497):
SRRM1, HNRNPA3, CDV3, NUCLEOLIN, C5orf24, RANBP6, IL6ST, RPS26, RABGGTB, PAPSS2, BZW1, SRSF7, SAP18, RAI14, HNRNPH3, PAQR3, ZNF451, SUB1, EPM2AIP1, SRSF10, KRR1, UQCRB, RPS23, MYCBP2, RPL23,
TFAM, LSM8, EEA1, BIRC2, PKD2, MT-ATP8, USP53, TCEAL4, FAM133B, SLC30A1, ADAM9, UBE2A, MYL12B, DR1, LMO7DN, LPP, EIF4A2, OGT, KIF5B, RBM8A, AP000769, NUDT21, EPB41L4A, NBEAL1, EIF4G2,
PABPC1, RPL41, AKAP6, RAB3B, TMF1, PGRMC2, CCDC59, IVNS1ABP, COL1A2, RBMX, SINHCAFP3, GNAS, HMGN1, RSL24D1, SREK1, PSMC6, CALM1, CCDC14, SET, RWDD1, EEF1B2, BMPR2, COX20, PRP4K, PSMA6,
PSMD12, CFL2, DOCK7, DNAJA1, PEX5L, FBXO30, GADD45A, KLB, LUC7L3, MYOF, NFE2L2, SERBP1, NF1, LIMA1, PNRC1, SEC22B, RPS20, THAP5, PURA, CCNK, PRDX1, RPL6, GMFB, LIMCH1, LAMA2,
TRAM1, HNRNPA0, RBBP6, DST, NAMPT, TPBG, TPT1, SLC38A11, PDE5A, RPL37A, UBA5, SLC8A1, HSPH1, ARPC3, SOS1, UBE2D3, SLC25A3, PAQR5, HNRNPU, PYURF, HMGB2, FEZ2, NUFIP2, RTRAF, PTP4A1,
DIS3, HSP90B1, PCSK7, EXOSC9, DGKH, PTP4A2, CLK1, MCL1, BTF3, ARF6, SAR1A, SPCS3, TMEM47, CBLB, PAM, RUFY2, BEST1, RAD1, EEF1A1, POLR2B, RP1-152L7, ALCAM, TRIM59, DSEL, GALNT7,
MPHOSPH10, SSB, BLZF2P, YIPF5, RPS3A, ANGPT1, PRKAR1A, EIF5B, MMACHC, TAF15, DPPA4, SEMA3D, NCOA4, SMNDC1, SLIT2, PDLIM5, VMP1, TP53INP1, COL11A1, PRPF38B, RPS15A, PURB, EID1, H3-3B, TOP2B,
INPP4B, NEXN, HNRNPH1, USP34, MORF4L1, GOLT1B, COXFA4, PSMA2, IGFBP5, MATR3, CCNG2, ATP5MC3, GALNT5, TCP1, PAIP2, HNRNPA1, AGO3, G3BP2, RPS6, ANXA2, DDX3X, COPB1, IFRD1, MEX3C, GPX8,
NT5DC1, RP11-583F2, HNRNPK, MAT2A, CDC50A, ARPC5, COPB2, CALU, HSPA4, PRKDC, MYL12A, RPL4, ARHGAP5, TRA2A, MACF1, ASCC3, ARL5B, EIF1AX, PCF11, H2AJ, OGFRL1, BAG2, ATRX, ITGA1, DIPK1A,
HSPA5, CD164, MTRNR2L10, UBE2B, MORF4L2, CUL4B, RPS3, YWHAB, TTC14, RPE, SBDS, MYO9A, SIRT1, SLU7, RPL7, CBX3, RPL34, WNT5A, EIF3E, CDC42BPA, SGIP1, EIF5, SRP9, HSP90AA1, SRSF11,
GULP1, NES, DSTN, DEK, TRA2B, METTL14, PCSK5, ZNF706, RPL17, ERMP1, MSL1, CACNA1D, DIO2, PRDX6, RAB14, MCMDC2, DENR, MYOCD, SKP1, IGF2BP2, SLC38A2, TSPYL2, TTC3, AMD1, FHL1,
GGCX, SMARCA1, TAX1BP1, METTL23, EIF3F, RPL21, IKBIP, HDAC2, COPS8, HOXA13, TMEM263, PSMA5, LMO7, ACTR2, SMARCE1, TPM1, BRAF, NFKBIZ, RPS24, BMPR1A, DNAJB4, MLLT3, ZPR1, CLIC4, SUMO1,
OSBPL8, DNAJC2, RPL5, CENPE, MAN1A2, SLC10A1, LMAN1, AC009060, YWHAZ, SLC20A1, AL136097, RIMBP3C, PGRMC1, EREG, TMED5, TWF1, GLS, BRIX1, ARRDC3, TPM2, ATP5F1E, SF3B1, CD46, CALM2, EID3,
WTAP, RBM7, UBA3, UGDH, RP11-44M6, LIN7C, VPS13C, UTP3, FNDC3B, GSK3B, HNRNPD, KMT2C, RRAS2, LRBA, ARMCX3, KIAA1586, TXNL1, DDX5, DOCK10, CHORDC1, HNRNPA2B1, SCAF11, ATP5F1C, RSRC2, TXNIP,
GOLGB1, CNOT7, HERC4, ZNG1C, WWC2, PNN, KHDC4, ROCK2, RBM34, ANKRD12, GLIPR1, SRSF1, FUS, HMGB1, BCLAF1, CSDE1, OSBPL3, WDR26, RND3, TDG, FEZF2, RAD21, PDIA3, CCNL1, H4C15,
HSPD1, FAM149B1, LOX, VDAC2, MRPS18C, RO60, HNRNPDL, UTRN, ZFHX3, RIOK2, AZIN1, ASAP1, ATG12, ITGB1, HMGCS1, FAM199X, RPL31, B2M, RPL26, GOLGA4, ZBED11, PCDH18, TAF1D, MTRNR2L4, TWIST1,
ING1, COPS2, ACTA2, RPL37, TANC2, COL3A1, PPP1CC, NFE2L3, PLCG2, FSTL1, ARPC2, CTR9, SMIM10L1, COBLL1, MARCKS, CYCS, PSG2, HAPSTR1, PPP2CA, DNAJA2, SERP1, PLCB4, BTG1, COL12A1, JMJD6,
H3-3A, RALGPS2, PGM3, ZRANB2, TM2D2, TXN, PNISR, SSX2IP, NUDCD2, TMED7, DNAJB14, KIF13A, DLG1, TGIF1, UTP23, STXBP5, IER3IP1, PHACTR2, NOP58, SFPQ, DCAF13, BOD1L1, ZNF800, GRSF1, SEMA3A,
BBX, DHX29, CAV2, RPS27A, CCT8, LLPH, HERPUD1, NPM1, AC013461, DDX47, RPL22, FBXO5, API5, ARLN, DDX3Y, CCNG1, RAB12, RPS27L, UHMK1, MYO1B, ZBTB1, LUM, REST, NSA2, AHNAK,
TMED2, AKAP9, ZFAND5, RPL14, SSR3, PCNP, CCDC47, TNKS, PTGR3, SRSF3, PDE1C, NQO1, TRIM52, HNRNPUL2, C1orf52, YBX3, RPL9, CNBP, RTN4, CALD1, LDHA, RPS7

Down-regulated or lower (497):
ABI2, ABL2, AC008522, ACIN1, ACTB, ACTG1, ACTN1, ACTN4, ACTR3, ADAMTS1, ADAMTSL3, ADD1, ADM, AEN, AFAP1, AFF4, AHNAK2, AHRR, AKAP13, ALDOA, AMDHD1, AMOTL1, AMOTL2, ANKLE2, ANKRD11,
ANKRD50, ANKRD52, ANPEP, ANXA11, AOPEP, AP2M1, APLP2, ARF1, ARHGAP22, ARHGAP23, ARHGAP29, ARHGAP35, ARHGDIA, ARHGEF17, ARID1A, ARID5B, ARIH1, ASB1, ASB3, ASPH, ASTN2, ASXL1, ATF4, ATN1, ATP2A2,
ATP9B, AVL9, AXL, BBS5, BCAR1, BCAR3, BCL9L, BDNF, BLOC1S6, BRD4, BRI3, C15orf40, C2CD3, C4orf36, CACNA1C, CALR, CAPN2, CARS2, CAV1, CBL, CCDC125, CCDC85B, CCN1, CCND1, CD248,
CD276, CD44, CD81, CDKN1A, CELF1, CFAP54, CFL1, CFLAR, CITED2, CLK3, COL1A1, COL6A1, COL6A2, COL6A3, CORO1C, CREB3L2, CREBBP, CRIM1, CSNK1A1, CSNK1D, CSNK1E, CSPG4, CSRNP1, CTDSP2, CTSB,
CTTN, CYB5R3, CYP3A5, CYSLTR1, DBNL, DCAF7, DCBLD2, DDR2, DDX17, DDX39B, DENND3, DENND5A, DIDO1, DKK1, DLC1, DNAJB6, DNAJC10, DNM2, DNMBP, DPY19L2P2, DUSP1, DUSP6, DUSP7, DYNC1H1, DYRK1A,
EEF1D, EEF2, EGFR, EGLN2, EGR1, EHD2, EIF1, EIF4A1, EIF4E, EIF5A, ELL2, EMP1, ENO1, EP300, EPC1, EPHA2, EPN1, ESCO1, ETFB, ETS1, FAM228B, FAM241A, FAM43A, FASN, FERRY3,
FGF2, FGF5, FHL2, FLCN, FLNA, FLNC, FN1, FOS, FOSB, FOSL1, FOSL2, FOXK1, FOXP1, FRK, FRMD4A, FRMD6, FTH1, FTL, FTO, FZD7, GAPDH, GNAI3, GNB1, GOSR1, GPATCH2L,
GPRC5A, GPX1, GREM1, GSN, HCFC1, HDLBP, HGS, HIC1, HLA-DQA1, HMGA2, HSPA8, ID1, ID3, IER2, IFITM3, IGF2R, ILF3, INTU, IRS1, IRS2, ITGA3, ITPR3, JRK, JUN, JUNB,
JUND, KANSL1, KAT7, KCNMA1, KCNN2, KIAA1328, KIRREL1, KLC1, KLF2, KLF4, KLF6, KLF7, KLHL21, KMT2D, KPNA4, KPNA5, KTN1, LARP1, LASP1, LBH, LCOR, LDLR, LENG8, LGALS1, LMNA,
LOXL2, LPAR1, LRP1, MACROH2A1, MAFG, MAP3K12, MAP4K4, MAPK1, MAVS, MDM4, MEAK7, MECP2, MED15, MED9, MEIS1, METRNL, METTL21A, MICAL2, MICAL3, MIDEAS, MIDN, MIPOL1, MKI67, MMP14, MMP2,
MORC4, MPRIP, MRNIP, MRPS5, MSN, MT-ATP6, MT-CO2, MT-CO3, MT-CYB, MT-ND1, MT-ND2, MT-ND3, MT-ND4, MT-ND4L, MT-ND5, MT-ND6, MT2A, MTATP6P1, MTCL1, MTCL2, MTCO1P12, MTND1P23, MTND2P28, MTND4P12, MTRNR2L1,
MTRNR2L11, MTRNR2L12, MTRNR2L6, MTRNR2L8, MTSS2, MVP, MYADM, MYH9, MYLK, MYO10, NAV1, NAV2, NBPF9, NCKAP1, NCOR2, NDST1, NEDD4, NF2, NFIC, NIBAN2, NOPCHAP1, NOTCH2, NPC1, NPIPB3, NPLOC4,
NRG1, NRIP1, NRP1, NSD2, NUMA1, ODF2L, ORC4, ORC6, P4HB, PALM2AKAP2, PARP15, PCBP1, PCBP2, PDE4B, PDLIM7, PDPR, PDXK, PEAK1, PEX26, PFN1, PHC3, PHLDA1, PHLDB1, PIEZO1, PKD1,
PKD1P1, PKM, PLCG1, PLEC, POLR2A, POM121, PPIA, PPP1R15A, PPP1R18, PPP2R1A, PPRC1, PRRC2A, PRRC2B, PRRX1, PSG5, PTBP1, PTPN14, PUM1, PXN, QKI, RAB11FIP5, RABGAP1L, RACK1, RALY, RANGAP1,
RAP1B, RASEF, RBM14, RBM33, REL, REV3L, RGMB, RHOB, RILPL2, RIN1, RNF115, RNF213, RP11-10O17, RP11-124L9, RP11-192H23, RPAP2, RPL10, RPL13, RPL13A, RPL18A, RPL28, RPL3, RPL41P2, RPLP0, RPS2,
RPS9, RPTOR, RREB1, RUNX1, RUSC2, S100A6, SACS, SCD, SCHIP1, SEC11A, SEC14L1, SEMA5A, SERF2, SERPINE1, SERTAD2, SETD5, SF3B3, SFT2D2, SH3BP4, SH3PXD2A, SHROOM3, SLC12A4, SLC16A3, SLC22A20P, SLC25A6,
SLC2A1, SLC38A9, SLC39A13, SLC3A2, SLC6A6, SLC7A1, SLC7A5, SMAD2, SMAD3, SMAD7, SMG1, SMG1P1, SMTN, SMURF2, SOCS3, SOCS5, SOD2, SON, SP1, SPHK1, SPRY4, SPTBN1, SQSTM1, SRCAP, SREBF1,
SRGAP2, SRRM2, SSBP2, SSH1, SSTR1, STAG3L3, STC2, STX3, SULT1B1, TAGLN2, TBC1D8B, TBX3, TERT, TFAP2A, TFPI, THBS1, THY1, TIMP2, TIMP3, TKT, TLE4, TLN1, TMBIM6, TMEM212, TMEM45A,
TNFRSF11B, TNFRSF12A, TNRC18, TRAK1, TRAM2, TRIM56, TRIO, TRIOBP, TSC22D2, TSPAN14, TSSC2, TUBA1A, TUBA1B, TUBA1C, TUBB, TUBB3, TUBB4B, TUBB6, UAP1L1, UBAP2L, UBC, UBR4, USP22, USP36, VASN,
VAT1, VCL, VIM, WASF2, WASH5P, WASH6P, WDPCP, WDR1, WNT5B, WTIP, XPO6, ZBTB38, ZEB2, ZFP36, ZFP36L1, ZFP36L2, ZHX3, ZMIZ1, ZNF217, ZNF264, ZNF746, ZYX
